Organism: Homo sapiens
Source: Enrichr library Sciplex Drug Perturbation Signatures 2025
Set type: genes differentially expressed after treatment with a drug or compound
Resource: https://jaspar.elixir.no/

Up-regulated or higher (498):
AARS1, ABCC1, ABCC4, ABHD12, ABHD18, ABHD2, ABO, ACD, ACSM3, ACVR1, ACYP2, ADAM17, ADAMTS14, AFG2A, AGAP1, AGPAT5, AHCYL1, AKR1C1, AMMECR1, ANAPC5, ANKMY2, ANKRD11, ANTXR2, ANXA4, ARB2A,
ARHGAP6, ARID1B, ARID2, ARL5A, ATF5, ATF7IP2, ATG10, ATG13, ATG7, ATP2B4, ATP2C1, ATP5MC3, ATP6V0A2, ATP6V1C1, ATXN7L1, B2M, BAG6, BLVRB, BRCC3, BSDC1, BSG, C3, CALN1, CALR, CALU,
CBFA2T2, CBR4, CCDC142, CCDC57, CCL5, CCND3, CD2AP, CD47, CD53, CD63, CDC42BPB, CDCP1, CDH12, CDKL1, CEPT1, CHCHD3, CHD1, CHEK2, CILP, CLCN7, CLIP1, CLIP2, CMSS1, CNTNAP2, CNTROB,
COG4, COL6A3, COLGALT2, COMT, COP1, COX6C, CPED1, CREB3L1, CREBRF, CRPPA, CSMD1, CTPS2, CTSD, CTTN, CUTC, CUX1, CYP20A1, DAPK1, DDRGK1, DECR1, DENND1A, DHCR24, DHTKD1, DIAPH3, DIP2B,
DMD, DMGDH, DNA2, DNAAF9, DNAH14, DNAJC9, DOCK11, DOCK2, DUSP10, DYNC1I2, DYRK1A, EDEM3, EHBP1, EIF2AK4, EIF3B, ELAPOR2, ELAVL1, ELOVL6, ENSA, EPB41, EPC2, EPS15, ERO1B, EVI5, EXOC3L2,
EXOC4, EXOC6, FAM13B, FANCC, FBXL20, FBXO11, FBXW11, FBXW8, FCGR2A, FER, FGD6, FGGY, FMNL3, FOXP1, FTH1, FTL, GAB2, GABRG3, GALM, GATAD1, GCN1, GDF15, GIPR, GM2A, GMPR,
GNB1, GNGT1, GNS, GOLGA2, GPATCH8, GPC5, GPCPD1, GPR107, GRB10, GSR, GTF2H1, GTF3C1, H2BC8, H3-3B, HBG1, HBG2, HDAC1, HDAC8, HDLBP, HELZ, HERC1, HIC2, HIP1, HM13, HPS5,
HSPA5, HSPG2, ICAM1, IFIT3, IMMP2L, INSIG1, IRAK2, IRF3, ITGAV, JMJD1C, KDM6A, KIDINS220, KIF13A, KLHL27, KMT5B, KRIT1, KTN1, LAMP2, LAPTM4B, LAPTM5, LATS1, LDAH, LGALS8, LMAN1, LMBRD1,
LMO4, LONP1, LPIN1, LRBA, LRCH1, LRCH3, LRRC41, LTAP1, LYPLAL1, LYRM4, MACC1, MACF1, MACROH2A1, MAP2K2, MAP3K5, MAP3K8, MAP4K3, MAP4K4, MAP4K5, MAPK1, MAPKBP1, MARF1, MARK4, MAZ, MBD4,
MBNL2, MBTPS1, MCCC1, MDK, MED13, METTL2B, MFGE8, MICU1, MIDEAS, MIER1, MLLT10, MNAT1, MORC3, MORF4L1, MPG, MPZ, MROH1, MTDH, MTHFR, MTMR14, MUSK, MYB, MYEOV, MYL6, MYO18B,
N4BP2L2, NAA38, NACA, NCOA3, NCOA7, NCOR1, NDUFAF1, NEB, NEBL, NEDD4, NEMF, NFAT5, NFIB, NFKB1, NFYC, NMT1, NOL3, NOSTRIN, NPL, NRDC, NRIP1, NSD3, NSUN4, NT5C2, NUP54,
OASL, ORAI2, P2RX1, P4HB, PARD3B, PCED1B, PDIA4, PDSS2, PDXDC1, PEAK1, PEX26, PFN1, PGLS, PHB1, PI4KA, PIEZO1, PIGT, PIK3R1, PILRB, PIM2, PKN3, PLCG2, PLEC, PNISR, POLG2,
PPIB, PPP1R9B, PPP2R2A, PPP2R5C, PPP3CA, PPP3CC, PPT1, PRKAR2A, PRKCB, PROS1, PRPSAP1, PSMD4, PSMD5, PTH2R, PTPN2, PTPN9, PTPRJ, QRICH1, RAB29, RAB3GAP2, RAB40C, RABGAP1L, RABL6, RAD51B, RAPGEF2,
RB1CC1, RBL1, RBM6, RCL1, REPS1, REST, RHOA, RICTOR, RIGI, RNASE1, RNF149, RNF213, RPL27, RPLP0, RPLP2, RPRD2, RPS11, RPS24, RPS3, RPS4X, RPS6KA3, RPS6KC1, RSL1D1, RSL24D1, RSRP1,
RTN3, RTN4, SAMD4B, SARS2, SASH1, SCD, SCG3, SCMH1, SEC13, SEC23A, SEC24D, SEC61A1, SEL1L3, SELENOI, SENP6, SERF2, SERTAD2, SFTPA2, SGMS1, SHTN1, SIMC1, SKA2, SKIL, SLA2, SLC17A5,
SLC25A37, SLC38A6, SLC38A7, SLC39A11, SLC44A5, SLC7A11, SLC7A6, SLCO2B1, SMAD6, SMARCA4, SMARCB1, SMIM8, SNAP29, SNRPC, SNX14, SNX29, SNX4, SNX6, SOD2, SOX6, SPAG9, SPPL3, SQLE, SQSTM1, SRPK2,
SSR2, ST3GAL2, ST6GAL1, ST8SIA6, STAG2, STAT5B, STAU2, STEAP1B, STK38, STRN, STX7, STXBP5, SUMF1, SUPT3H, SUSD1, SYNRG, TAF13, TAMM41, TANK, TAOK3, TAPBP, TBC1D22A, TBC1D5, TBCA, TCF20,
TDRD3, TELO2, TESK2, TFDP2, TIAM2, TIMP1, TMC6, TMCC1, TMED9, TMEM117, TMEM120B, TMEM135, TMEM267, TMEM41A, TMEM63A, TNFAIP8, TNFRSF1B, TNNT1, TNRC6B, TOP6BL, TOX4, TPD52L1, TPM4, TRIM24, TRIM44,
TRIP4, TTC28, TTC3, TUT4, UBA52, UBB, UBE2D2, UBE2E1, UBE2E3, UBE2H, UBE3D, UBL4A, UBR4, UBR5, UBXN4, UEVLD, UFD1, ULK1, UNC5B, UQCRH, USP34, USP9X, VAMP8, VCL, VEZT,
VIM, VPS41, VPS53, VPS54, VTI1A, VWA8, WAC, WARS1, WDR70, XPOT, XPR1, XRN1, YARS1, YWHAG, ZBTB20, ZC3HAV1, ZCRB1, ZFAND3, ZFAND6, ZMYM4, ZNF280D, ZNF33A, ZNF367

Down-regulated or lower (500):
TBL1XR1, SNX25, USP47, DCTN4, HEATR1, PPM1H, PIBF1, IGF2BP3, BIRC6, GSPT1, MAML2, ZNF609, FAM222B, UBE2O, LRPPRC, NGLY1, CDC27, GLMN, RORA, RPS5, LRRC8B, SCN9A, TNRC6A, SRBD1, ASPH,
CTDSPL2, PA2G4, ESRRB, RBM4, MZT2A, SMARCC1, NOL4L, RAB10, CENPE, ENO1, UPF2, TMEM41B, MSMO1, CHPT1, UBE3A, TLK1, CDYL, NUP214, MYCBP2, MTFR1, FANCD2, KLHDC10, MED15, BRAF, LRP8,
TASOR2, RPL8, U2SURP, TXNRD1, RABGGTB, HERC4, RBMX, TRIT1, AHCTF1, NSMAF, BLM, KIF14, MMP12, SORBS1, AFF1, RAPGEF1, RHOT1, SATB2, DDX39B, TMEM273, ATAD5, ASXL1, NCAPG2, KARS1, SERBP1,
MTMR3, USP33, MRPS34, SRRM2, PSMA5, GBE1, SPTBN1, HSPD1, KRT19, PPIL2, NSMCE2, GDI2, KIF2A, CSE1L, FBXO17, TOP1, SMIM44, RAB11FIP1, COMMD10, ATXN2, SLC6A6, VAPA, QKI, PITRM1, TANGO2,
GNPDA1, CAB39, NUDCD1, NFATC3, XKR3, NAP1L4, SLC5A3, LIN28B, ARL15, GAPVD1, ZCCHC8, EP300, UBE2N, VRK2, PRDM10, XXYLT1, RNF115, LOC112694756, PRKD3, MPHOSPH9, CENPF, RBPJ, CLASP2, DMTF1, CDCA8,
TEC, LUC7L, AP2M1, MRPS27, TXNRD2, ABL1, RERE, HNRNPR, ZCCHC7, CDC25C, THADA, IKZF1, RFESD, TCERG1, MARCHF3, STRBP, MRTFA, CCDC138, NR6A1, RCOR1, NDUFV1, RSBN1L, PRC1, SMCHD1, INTS7,
MCM9, ZEB2, FGF13, MDN1, MBNL1, IGF2BP2, XPO5, SAE1, RAB27A, NIPBL, BRCA2, TYW1B, HNRNPF, PDE8A, DBF4B, VASP, ZNF124, RFC2, NUP107, SMC3, LIMS1, IMMT, SAMSN1, HSP90B1, ABHD5,
SETD5, KIAA0232, NUP205, USP8, LIMA1, CERS6, XRCC2, PICALM, NETO2, CHD4, ROCK1, OIP5, DCAF6, WDR7, PPARD, GON4L, KIF11, AKAP9, ALDH1A2, CLTC, TPR, USP14, PRKCSH, NFIA, KSR1,
LUZP1, MINDY2, ZNF207, GATAD2B, CDC7, AATF, RAN, ARHGAP24, NPM1, ZFX, ANK1, FASTKD1, FLNA, LIN9, APRT, SUPT16H, CDK19, CENPC, XIAP, HOMER1, ABHD3, FKBP5, GART, SSH2, GGA2,
FDPS, CKAP5, DDX56, LARS2, PRKAR1B, EIF2B3, IPO7, PAICS, NUDC, USP32, PRPF38B, OGA, UBAP2, SF3B3, COA1, PFKFB4, SLC38A1, CHLSN, SMYD3, SUGP2, GSE1, EIF3M, SNRNP40, MYO3B, EZH2,
MCU, DNAJC21, ANKFY1, PDZD8, NKTR, SLC2A3, P4HA1, HNRNPA3, MLXIP, KIF20B, GPBP1, PROC, BZW2, LARP1, PLOD1, HSP90AA1, EZR, PIF1, PSMD14, RBM15, KHSRP, SEMA4B, AVL9, ZNF292, TBL1X,
TPST2, TAF4B, PARD6B, PPP6R2, TRPC4AP, SEPTIN9, JARID2, WWOX, FAF1, RPS2, DGCR2, CDC45, USP24, COG5, ZMYND8, NUP153, POM121, KMT2C, GAPDH, BNIP3L, PARP1, DARS1, GPHN, PTGES3, NFATC2IP,
CHST11, BCOR, SUSD6, SACM1L, FHIT, FAM168A, MRTO4, REV3L, DDX46, BMP2K, AKIRIN1, PUS7, PRMT5, FBXO42, BCL2L1, HSPA8, HADHA, IL15RA, TGFB1, ANKRD12, PRRC2C, KDM4B, PKM, LDLR, CNKSR3,
PUM3, CPEB4, SOS1, PCM1, SCARB1, LARP4B, SCFD2, MCM3AP, BTRC, CLSPN, IGF2BP1, ATP6V0A1, SOAT2, TNPO1, FBXO28, ACSS2, FAM135A, RPL11, FARS2, AK2, CDK17, TPI1, ASPM, USP25, KPNA6,
RHAG, SLC19A1, SRRM1, TUBB, RFWD3, JUP, AOPEP, ELF2, GPATCH4, TAF2, ADARB1, POU2F1, STIM1, COLGALT1, RPL29, TUBA1C, ACTN4, YWHAB, DHX9, TNPO2, NCALD, SLC20A1, EGLN3, RELN, DCHS2,
HMGA1, ACACA, HPCAL1, TRAP1, GULP1, MRPL1, MTX2, GNAQ, FANCI, ZDHHC7, PKN2, ANLN, MSI2, NFX1, KDM2A, ECPAS, RIPOR3, TFRC, TJP1, CENPP, HNRNPU, SLC16A1, CTNNA1, NDC1, SMURF2,
ANKRD17, UTP4, ARID1A, RAI1, UCK2, VMP1, NOP56, FAM120A, METTL16, BUB1, HS2ST1, LDHA, DCAF10, DLG1, GATD1, NR2F2, NUP98, RPL34, KDM5B, PLCL1, INO80, CCNF, KRT8, USP6NL, SLC10A7,
FKBP15, AGO3, MKI67, KAT2B, PRKDC, INTS9, BAZ1A, CR1L, CCNL2, RBM26, BCR, ASAP1, ENOSF1, MCM4, ACTR3, PUM1, USP15, NUP58, PIGU, PDCD11, H2AC6, FOXN2, PDE7A, XPO6, SAMD4A,
LTBP1, SRPK1, NCBP1, THSD4, HMBOX1, CUL3, CAPZA2, DDX42, H3C4, LRRFIP1, RPTOR, CASP8AP2, VPS13A, NASP, TRIM33, ZRANB3, HIPK2, KIAA0586, RBBP4, SLC25A36, MTCL2, TM2D1, KIF4A, CIZ1, VPS72,
FDFT1, SSBP2, SIK3, DOCK9, TAF1, DEPDC1B, ACSL4, TPGS2, FNBP4, GPBP1L1, TET3, EEF2, NMU, NR3C1, TMEM43, CSPP1, MAST4, KCNQ5, POLR1A, BRIX1, TSG101, VPS13B, NUMB, ARHGEF12, MGA

Gene set: K562 AC480 10UM 24H
